AH-6809-7075
Homo sapiens, Harmonizome dataset CMAP Signatures of Differentially Expressed Genes for Small Molecules

Set type: small molecule perturbation
Association: gene-small molecule associations by differential expression of gene following small molecule perturbation
Measurement: gene expression by microarray

Increased expression (99):
SLC16A7 ZNF473 TRAK1 COL5A1 CCNJL CEP112 PEX1 BTBD18 METTL3 KRT4 FAM174B KDM6B DDX54 QKI RAB2A PHC1 MXRA8 TPMT BAG4 SKIC2 B4GALT7 URM1 MAGEA6 USP6NL C10orf88
TCF4 PPFIA3 NUP205 ZC3H7B PBX2 PTP4A3 ABHD6 TBC1D9B AKR7A3 ATPAF2 POLR2D KLF6 KIF13A NME5 CCDC6 FAAP100 UBE2D4 KCTD13 MCM3AP SOCS6 ORAI3 CAPN2 ARHGEF5 DHODH MFSD6
CIAO3 ZNRD2 SIDT2 PIK3R2 TANC2 URI1 PRMT7 TRIM25 CCNE1 PBX1 MAPK1IP1L RBM12 TCTN1 STX3 RAB33B ALDH3B1 CUX1 APBB2 CLCN3 PVR GABPA NPDC1 APBA2 CENPT PACS2
ELF4 COPA RAB40B MNX1 NDRG4 CALCOCO1 PDAP1 RAC2 MMP14 SUGP1 EN1 TINF2 KIAA0930 UNC119 CABIN1 BIN1 GPR3 CCZ1B CALD1 LOC157562 MED25 CTSZ SMPDL3B ABCG1

Decreased expression (99):
- ACAD10 (acyl-CoA dehydrogenase family member 10)
- ADPRM (ADP-ribose/CDP-alcohol diphosphatase, manganese dependent)
- AFAP1 (actin filament associated protein 1)
- AKR1B1 (aldo-keto reductase family 1 member B)
- ALDH2 (aldehyde dehydrogenase 2 family member)
- ALPK3 (alpha kinase 3)
- ANXA10 (annexin A10)
- AP1AR (adaptor related protein complex 1 associated regulatory protein)
- AP1G2 (adaptor related protein complex 1 subunit gamma 2)
- ARHGEF6 (Rac/Cdc42 guanine nucleotide exchange factor 6)
- BAK1 (BCL2 antagonist/killer 1)
- BBS10 (Bardet-Biedl syndrome 10)
- BCL9 (BCL9 transcription coactivator)
- CAPN5 (calpain 5)
- CBR4 (carbonyl reductase 4)
- CCNJ (cyclin J)
- CCT6B (chaperonin containing TCP1 subunit 6B)
- CDK5RAP2 (CDK5 regulatory subunit associated protein 2)
- CEP97 (centrosomal protein 97)
- CHM (CHM Rab escort protein)
- CLIP4 (CAP-Gly domain containing linker protein family member 4)
- CMKLR2 (chemerin chemokine-like receptor 2)
- CNPY3 (canopy FGF signaling regulator 3)
- CRYBB2P1 (crystallin beta B2 pseudogene 1)
- CSGALNACT1 (chondroitin sulfate N-acetylgalactosaminyltransferase 1)
- DHRS9 (dehydrogenase/reductase 9)
- ECM1 (extracellular matrix protein 1)
- F3 (coagulation factor III, tissue factor)
- FABP4 (fatty acid binding protein 4)
- FCHSD2 (FCH and double SH3 domains 2)
- FPGT (fucose-1-phosphate guanylyltransferase)
- GPALPP1 (GPALPP motifs containing 1)
- GRAMD4 (GRAM domain containing 4)
- H2AC11 (H2A clustered histone 11)
- H2BC10 (H2B clustered histone 10)
- HOOK1 (hook microtubule tethering protein 1)
- HROB (homologous recombination factor with OB-fold)
- HS1BP3 (HCLS1 binding protein 3)
- IFI6 (interferon alpha inducible protein 6)
- IFIT3 (interferon induced protein with tetratricopeptide repeats 3)
- INF2 (inverted formin 2)
- IPO8 (importin 8)
- LIG4 (DNA ligase 4)
- LNPEP (leucyl and cystinyl aminopeptidase)
- LPAR6 (lysophosphatidic acid receptor 6)
- MAVS (mitochondrial antiviral signaling protein)
- MBTD1 (mbt domain containing 1)
- MBTPS2 (membrane bound transcription factor peptidase, site 2)
- MCM9 (minichromosome maintenance 9 homologous recombination repair factor)
- METRN (meteorin, glial cell differentiation regulator)
- MINDY3 (MINDY lysine 48 deubiquitinase 3)
- MNS1 (meiosis specific nuclear structural 1)
- MTNAP1 (mitochondrial nucleoid associated protein 1)
- NFS1 (NFS1 cysteine desulfurase)
- NOTCH1 (notch receptor 1)
- NRSN2 (neurensin 2)
- NXPH4 (neurexophilin 4)
- ONECUT2 (one cut homeobox 2)
- PADI1 (peptidyl arginine deiminase 1)
- PAIP2B (poly(A) binding protein interacting protein 2B)
- PARP3 (poly(ADP-ribose) polymerase family member 3)
- PDGFRL (platelet derived growth factor receptor like)
- PER3 (period circadian regulator 3)
- PLCB3 (phospholipase C beta 3)
- PLD3 (phospholipase D family member 3)
- PLXNA3 (plexin A3)
- POMT2 (protein O-mannosyltransferase 2)
- POU5F1B (POU class 5 homeobox 1B)
- PRSS22 (serine protease 22)
- RNF25 (ring finger protein 25)
- RRN3 (RNA polymerase I transcription factor RRN3)
- RSRC1 (arginine and serine rich coiled-coil 1)
- RWDD2A (RWD domain containing 2A)
- S100A3 (S100 calcium binding protein A3)
- SAYSD1 (SAYSVFN motif domain containing 1)
- SERTAD3 (SERTA domain containing 3)
- SLC22A5 (solute carrier family 22 member 5)
- SLC9A1 (solute carrier family 9 member A1)
- SMG1 (SMG1 nonsense mediated mRNA decay associated PI3K related kinase)
- SNHG3 (small nucleolar RNA host gene 3)
- SSNA1 (SS nuclear autoantigen 1)
- STAG3L4 (STAG3 cohesin complex component like 4 (pseudogene))
- STK25 (serine/threonine kinase 25)
- SULT2B1 (sulfotransferase family 2B member 1)
- TAOK1 (TAO kinase 1)
- TCTA (T cell leukemia translocation altered)
- TEP1 (telomerase associated protein 1)
- TMC7 (transmembrane channel like 7)
- TMCC2 (transmembrane and coiled-coil domain family 2)
- TMOD3 (tropomodulin 3)
- TNFSF15 (TNF superfamily member 15)
- TTF2 (transcription termination factor 2)
- UAP1L1 (UDP-N-acetylglucosamine pyrophosphorylase 1 like 1)
- UGGT2 (UDP-glucose glycoprotein glucosyltransferase 2)
- ULBP2 (UL16 binding protein 2)
- ZBTB22 (zinc finger and BTB domain containing 22)
- ZBTB3 (zinc finger and BTB domain containing 3)
- ZNF574 (zinc finger protein 574)
- ZNF696 (zinc finger protein 696)
